Organism: Homo sapiens
Source: Enrichr library LINCS L1000 Chem Pert
Set type: genes differentially expressed after treatment with a drug or compound
Resource: https://clue.io/

Up-regulated or higher (57):
MISP CEP97 BTF3P11 HHLA1 ITGB4 MAPRE3 ELAVL1 CDHR1 CNMD CBLL1 PSMB5 DICER1 DTL FBXO9 NREP CYP4A11 ERLIN1 HS3ST3A1 CDK16 ANK1 HSP90B1 ANXA2P1 DBP SYNGR3 ANKRD12
PTK2B ALDOB FH GRN RNF34 KATNA1 PKP3 CREB1 NOSIP EDEM2 CD81 HOXD9 CASKIN2 GUF1 CRBN ARHGAP12 OLFML2B AKAP8L KCNJ12 ABAT CASP1 ATF7IP2 CYP2W1 NR0B2 KIDINS220
SMC1A EP300 DMAC2L NR0B1 IGHM PMM2 CLN3

Down-regulated or lower (23):
ADRB3, ALDOA, AMDHD2, ANKRD36BP2, APIP, APPBP2, ARRB2, ASIC2, BCL7A, CAPRIN2, CARMIL1, CLEC1B, DAXX, FAM149B1, FERMT2, KIAA0319L, LINC01565, NPRL2, NRF1, OR10J1, PPIL2, RETREG2, ZXDC

Gene list: CPC018 A375 6H-butein-10.0
